Organism: Homo sapiens
Source: Enrichr library RNAseq Automatic GEO Signatures Human
Set type: genes differentially expressed between conditions of a GEO RNA-seq study

Up-regulated or higher (250):
AAMDC ABHD4 AC004057.1 AC009065.1 AC234582.1 ACSL5 AGPS AGR2 AK1 AKT1S1 ALB ALDH3B1 ALDH3B2 ALG8 ANO1 ANXA11 ANXA2 APOBR AQP3 ARF5 ARHGAP18 ARHGDIB ARHGEF2 ARMCX1 ATP6V0C
AZGP1 B2M BARX2 BBOF1 BEX4 BMPR1B C19orf53 C1orf115 C2CD2 C9orf152 CARHSP1 CASP4 CAST CCND1 CD74 CDK2AP1 CFB CHCHD5 CLNS1A CNN3 CNTNAP2 COPE CPB1 CRABP2 CREB3
CREB3L1 CRIP1 CTDSPL CYB5D1 DAPP1 DCXR DDRGK1 DMTN DNAJC1 DUSP6 DYNLRB1 ECM1 ELL2 EMC10 ENPP5 ENTPD5 EPHX1 EPHX2 ETV6 FADD FAM114A1 FAM3B FAXDC2 FKBP10 FOXI1
FOXP1 FRAS1 FXYD5 GAMT GASK1B GDPD4 GNAI2 GORASP2 GPS2 GPX1 GSK3A GSTP1 H3-3A HGSNAT HIRIP3 HLA-B HLA-C HOXC6 HSPA1A HSPA2 ICE2 IL6ST INTS4 IPO9 IQCK
IRX2 ISYNA1 ITGA6 JMJD8 KCTD21 KLF5 KRT7 LAMB2 LASP1 LGALS3BP LMO7 LPAR1 LRG1 LRRCC1 LSM12 MACF1 MANSC1 MAP2K4 MAPK13 MDFIC MDK MFSD6L MGST2 MLPH MLST8
MMP14 MPDU1 MPZL1 MRPL21 MT-ATP6 MT-ATP8 MT-ND1 MT-ND3 MT-ND6 MTATP6P1 MTUS1 MUC1 MVP MYO7A NAPA NARS2 NAT1 NDRG2 NDUFA7 NDUFC2 NDUFS8 NDUFV1 NEDD9 NELL2 NFIA
NFIC NFIX NFKBIA NIBAN1 NME4 NPAS2 NTN4 PAK1 PAQR4 PARP3 PCBD1 PDE4A PDLIM1 PDZK1IP1 PEA15 PFN1 PHYHD1 PLA2G10 PMF1 POLR2A POLR2J3 PRAF2 PRKACB PRR36 PRSS8
PRXL2B PTK2B PTMS PTPN18 PXMP4 RAB11B RAB5C RAB8A RAC2 RAD23A REEP6 REPS2 RNASEK RNF167 RNF5 RP11-1415C14.3 RPL28 RPL36AL RSF1 RTF1 RTRAF SCARA3 SCNN1A SDHAF3 SELENON
SEPTIN6 SERINC2 SH3GL1 SIGMAR1 SLC44A4 SLC7A8 SLPI SMARCA2 SNRPN SORBS1 SORBS3 SORD SOX9 SPMIP5 SRP14 SRSF4 ST6GALNAC2 STAT3 STAT6 STS SYT9 TBC1D10B TC2N TCEA3 TCEAL8
TEX264 TFAP2A TFCP2 TFF3 TGFBR3 TLR1 TMPRSS3 TNFSF12 TNFSF13 TNNT1 TNS1 TRAK2 TRAPPC1 TUBB4B UBB VPS35L WNT5A ZBTB4 ZFP36L1 ZG16B ZNF358 ZNF385A ZNF512 ZNF518B ZNG1A

Down-regulated or lower (250):
ABCG2, STK26, KRT80, ASS1, CTNND2, B3GALNT1, SHROOM2, SYTL2, KMT5B, H2AC25, AHNAK, YARS1, PSMG1, SFXN1, NRCAM, SACK1B, ENO1, SPATA18, MET, GTPBP4, DTNA, AL589743.1, NCOA3, EEIG2, CDH3,
WIPF1, CTC-575D19.1, GRIK3, PLOD2, TRIM33, VGF, SARS1, SLC7A11, LAGE3, EIF4G3, EMB, SIDT1, SLC25A3, PRNP, PACSIN1, ROCK2, AVL9, IRX5, XPOT, VMP1, TMTC1, YBX3, RAD51C, SLC4A10, TESC,
AMIGO2, AFG3L2, VPS4A, MTSS2, ATP2B1, ZNF778, AREG, ADRA2C, RPS6KB1, TBL1X, NETO2, ATMIN, SMG8, TPD52L2, ATP11B, H3C10, QPRT, NAPG, VPS13C, SPECC1, AARS1, GGH, BRIP1, KCTD3, KLHL36,
PDPR, PSMD6, YES1, ASNS, NRAS, N4BP3, MYO5A, SLC38A2, L1CAM, SLC9A2, LHX1, MANEAL, ATP2C2, WDR59, SAPCD2, H2AZ1, INTS2, MMP16, CHN1, FZD6, UBE2E2, USP32, ERRFI1, ABCA5, BHLHE41,
ABTB2, IRX4, LARS1, HYOU1, PSMA7, TLK2, TDRD5, DCAF13, KCNK5, BCAS2, CMTM4, PFN2, NMD3, SERINC5, FOXD1, PLXND1, RAP2C, TMEM178B, TRIM37, MYO1B, DCPH1, HENMT1, NELFCD, SLC1A5, CDYL2,
H4C15, GNPTAB, DHX40, NCAM2, PSMD7, GSE1, CBX2, SRGAP2C, APPBP2, EEF1A2, CDV3, ROCK1, ZNF12, GNB4, ADGRV1, CPE, VPS51, CMC2, AC241585.1, TYMS, ARL5B, KIF14, RMND1, SLC7A5, CCDC47,
AADAT, SH3BP5, PPP2R2C, ADGRG6, PPM1D, MPZL3, IGF2BP2, SACK1A, IRAK1, SMARCD2, UBXN7, RHOBTB3, HIF1A, ZFP36L2, RDX, PCK2, THAP12, MYC, PDLIM5, C12orf75, NOB1, NEO1, MSH2, TSPYL5, SLC24A3,
FREM2, IARS1, MAN1A2, ME1, AURKA, IST1, GPT2, UBE4A, FYTTD1, TUBD1, GPR143, SLC3A2, DHFRP1, PRTG, PTPRG, PRKD3, HEATR6, SEH1L, ADSL, COL18A1, CSDE1, CA4, FZD4, MED13, ZNF331,
DCP2, DEF8, MGAT4B, KYNU, ANKRD18A, PRMT6, AK4, SLC41A3, DSCAM, CHD7, ILRUN, KCNK1, ADM2, CENPE, CAMK2N1, CDC25B, TFRC, UBL3, SYNPO2, BMP7, RAE1, MTHFD2, G6PD, ZDHHC7, ATXN7L3B,
E2F6, ALDH5A1, RNF114, AP4B1, COG4, CACNG4, GID8, MARS1, PCDHB3, BCAS3, IRX3, SEMA3E, STMN3, BEND7, ESRP2, SCAND3, GLS, ALDH1L2, MTHFD1L, MBTPS1, SLC7A2, CDC42BPA, DKK1, POLR2G, TMEM43

Gene set: Estrogen-Receptor Mdm2 Inhibition Cdk4 GSE140758 3
Study: GSE140758
